Gene list: Lenalidomide (hemihydrate)_RPMI-7951
Species: Homo sapiens
Database: Harmonizome dataset Tahoe Therapeutics Tahoe 100M Perturbation Atlas
Description: Lenalidomide (hemihydrate) perturbation in RPMI-7951 cell line (Tahoe Therapeutics)
Set type: drug perturbation
Association: gene-drug perturbation associations by differential expression of gene following drug perturbation
Measurement: gene expression by RNA-seq

Increased expression (100):
B2M, STC1, IGFBP3, SPARC, HDAC9, GBE1, ZNF638, TGFBI, RUNX1, SERPINE1, AKAP12, SMAD3, KPNA4, IGF2BP2, ZBTB38, PLOD2, ATM, WWTR1, FHIT, NRIP1, NRP1, NAV2, HLA-A, IMMP2L, IFI44L,
SVIL, VEGFA, RPS6, PHLDA1, CTNNB1, ATP13A3, DCBLD2, HIVEP2, EIF2AK2, MTSS1, COL5A3, HERC4, HMGA2, PMP22, MARCKS, MT2A, CAMK2D, JARID2, CXCL8, PMEPA1, N4BP2L2, TRIO, DNAAF9, FAT1, NSUN6,
NFAT5, LRRFIP1, PCCA, OGT, EHBP1, LRMDA, ECE1, USP34, EXOC6B, EPSTI1, MYO9A, MMAB, MYOF, SP100, CSNK1A1, PITPNC1, IL6ST, EMP1, ESF1, NAV1, TMF1, PHF14, TTC3, PARP14, SMYD3,
BNIP3L, HLA-B, AKAP9, KIAA1217, EPAS1, EVI5, SON, AXL, MED13, FAF1, UPF2, SPOCK1, SPG11, NFE2L2, SMARCC1, GPHN, ASPH, AGPAT5, ETS1, ABCA1, KIDINS220, SLC35F5, ARHGAP12, GCNA, EIF4G3

Decreased expression (100):
- FN1 (fibronectin 1)
- TIMP3 (TIMP metallopeptidase inhibitor 3)
- VIM (vimentin)
- HSPA5 (heat shock protein family A (Hsp70) member 5)
- NDRG1 (N-myc downstream regulated 1)
- COL1A1 (collagen type I alpha 1 chain)
- CDH13 (cadherin 13)
- GAPDH (glyceraldehyde-3-phosphate dehydrogenase)
- ITGB1 (integrin subunit beta 1)
- TPM4 (tropomyosin 4)
- PSD3 (pleckstrin and Sec7 domain containing 3)
- PTMA (prothymosin alpha)
- COL1A2 (collagen type I alpha 2 chain)
- PGK1 (phosphoglycerate kinase 1)
- FAM20C (FAM20C golgi associated secretory pathway kinase)
- CENPF (centromere protein F)
- COL6A2 (collagen type VI alpha 2 chain)
- SOD2 (superoxide dismutase 2)
- P4HA2 (prolyl 4-hydroxylase subunit alpha 2)
- FRMD4A (FERM domain containing 4A)
- FNDC3B (fibronectin type III domain containing 3B)
- PDE4D (phosphodiesterase 4D)
- ZEB1 (zinc finger E-box binding homeobox 1)
- IQCJ-SCHIP1 (IQCJ-SCHIP1 readthrough)
- GLIS3 (GLIS family zinc finger 3)
- PFKFB4 (6-phosphofructo-2-kinase/fructose-2,6-biphosphatase 4)
- TNNC1 (troponin C1, slow skeletal and cardiac type)
- RAD21 (RAD21 cohesin complex component)
- PTPN14 (protein tyrosine phosphatase non-receptor type 14)
- CALU (calumenin)
- LDHA (lactate dehydrogenase A)
- KDM3A (lysine demethylase 3A)
- INHBA (inhibin subunit beta A)
- CALR (calreticulin)
- THBS1 (thrombospondin 1)
- ZNF292 (zinc finger protein 292)
- IER3 (immediate early response 3)
- FKBP1A (FKBP prolyl isomerase 1A)
- HNRNPA2B1 (heterogeneous nuclear ribonucleoprotein A2/B1)
- ICAM1 (intercellular adhesion molecule 1)
- TOP2A (DNA topoisomerase II alpha)
- CAPZB (capping actin protein of muscle Z-line subunit beta)
- RAB2A (RAB2A, member RAS oncogene family)
- PTPRG (protein tyrosine phosphatase receptor type G)
- SEC24D (SEC24 homolog D, COPII component)
- HDLBP (high density lipoprotein binding protein)
- H1-0 (H1.0 linker histone)
- ARHGAP35 (Rho GTPase activating protein 35)
- CALM2 (calmodulin 2)
- TPM1 (tropomyosin 1)
- GOLGA4 (golgin A4)
- POTEF (POTE ankyrin domain family member F)
- COL4A2 (collagen type IV alpha 2 chain)
- SMC4 (structural maintenance of chromosomes 4)
- TPT1 (tumor protein, translationally-controlled 1)
- MKI67 (marker of proliferation Ki-67)
- NCAM1 (neural cell adhesion molecule 1)
- SPDYA (speedy/RINGO cell cycle regulator family member A)
- DIAPH3 (diaphanous related formin 3)
- COL7A1 (collagen type VII alpha 1 chain)
- ANLN (anillin, actin binding protein)
- FAM162A (family with sequence similarity 162 member A)
- PCBP3 (poly(rC) binding protein 3)
- WNT5A (Wnt family member 5A)
- SEMA5A (semaphorin 5A)
- VDAC1 (voltage dependent anion channel 1)
- SLC24A3 (solute carrier family 24 member 3)
- NREP (neuronal regeneration related protein)
- VCAN (versican)
- IGFBP5 (insulin like growth factor binding protein 5)
- APOLD1 (apolipoprotein L domain containing 1)
- MORF4L2 (mortality factor 4 like 2)
- RAB1A (RAB1A, member RAS oncogene family)
- ADAM12 (ADAM metallopeptidase domain 12)
- SLC25A36 (solute carrier family 25 member 36)
- SBF2 (SET binding factor 2)
- HIF1A (hypoxia inducible factor 1 subunit alpha)
- TPX2 (TPX2 microtubule nucleation factor)
- BRWD3 (bromodomain and WD repeat domain containing 3)
- COPB2 (coat protein complex I subunit beta 2)
- RPS24 (ribosomal protein S24)
- HECW2 (HECT, C2 and WW domain containing E3 ubiquitin protein ligase 2)
- ZMYND8 (zinc finger MYND-type containing 8)
- UBR5 (ubiquitin protein ligase E3 component n-recognin 5)
- SNAP25 (synaptosome associated protein 25)
- TENM4 (teneurin transmembrane protein 4)
- DDR2 (discoidin domain receptor tyrosine kinase 2)
- TMEM158 (transmembrane protein 158)
- ARL6IP1 (ARL6 interacting reticulophagy regulator 1)
- CSDE1 (cold shock domain containing E1)
- THBS2 (thrombospondin 2)
- QKI (QKI, KH domain containing RNA binding)
- ARF4 (ARF GTPase 4)
- SERPINE2 (serpin family E member 2)
- RTN4 (reticulon 4)
- KIF4A (kinesin family member 4A)
- CALD1 (caldesmon 1)
- AHNAK (AHNAK nucleoprotein)
- LPAR1 (lysophosphatidic acid receptor 1)
- DSCAM (DS cell adhesion molecule)
